Hpaecs Bmpr2 Demonstrate Adalox5 GSE133749 5
Homo sapiens, Enrichr library RNAseq Automatic GEO Signatures Human

Study: GSE133749
Set type: genes differentially expressed between conditions of a GEO RNA-seq study

Up-regulated or higher (250):
ABCB1, AC255361.1, ACVRL1, ADAM15, ADAMTS18, ADAMTS4, ADAMTS7, ADAR, ADGRG6, ADM, AEN, AGRN, ALDH1A1, ALOX5, AMIGO2, ANKS1A, APLN, APOL1, APOLD1, AQP5, ARRB1, ARRDC3, ASRGL1, B4GALT5, BCRP3,
BDH2, BST2, BTG2, CALCRL, CASK, CASP1, CASP7, CAVIN2, CCDC80, CCDC85B, CCL2, CD274, CD81, CDKN1A, CFH, CFI, CHPF2, CIMAP3, CLU, CNOT12, CROT, CTNNB1, CXCL12, DDIT4, DDX60,
DHCR24, DIPK2A, DUSP6, DYSF, EGFL7, EGLN2, EHD4, EIF1AD, EMCN, ENC1, EPB41L1, EPHA2, EPHA4, EPHB2, EPHB4, EPSTI1, ERMP1, ETS2, EXOC7, F11R, FADS2, FAM43A, FCGRT, FGFR1, FLNC,
FLRT2, FOSL2, FRAT2, FTL, GBP1, GDPD5, GPNMB, GRAP, GRN, GSN, H1-0, HDAC1, HELZ2, HERC2P2, HIF1A, HLA-A, HLA-C, HLA-E, HMGN3, HMGXB3, HOMER3, HSPA1A, HTRA1, HYAL2, HYI,
ICAM2, IFI27, IFI44, IFI44L, IFI6, IFIT1, IFIT2, IFIT3, IFITM3, INKA2, IRAK1, ISG15, ITGA11, ITPRIP, JUP, KCTD12, KLHL24, KLRG1, LAP3, LDB1, LDB2, LGR4, LHX6, LIFR, LMO2,
LPAR6, LRP5, LY6E, M6PR, MAGED2, MAN1C1, MAP3K11, MARCKSL1, MBOAT7, MDK, MFAP2, MGAT4A, MGAT5, MMP14, MPZL2, MTMR10, MTMR9LP, MX1, MYRIP, NAPA, NCKAP5L, NECTIN2, NREP, NRP2, NRSN1,
NT5E, NUMA1, NXN, OAF, OAS1, OAS2, PARP12, PARP9, PAXBP1, PBXIP1, PCMTD1, PIK3C2B, PIK3R3, PIR, PLCG1, PLCG2, PLK2, PLPP3, PLSCR1, PLSCR4, PMP22, PPEF2, PPM1D, PPM1F, PREX1,
PRICKLE1, PRKCE, PRKCH, PSAP, PSMB8, PTCHD4, PTPRB, PTPRG, PTPRM, QSOX1, QTRT2, RALGAPA2, RAPGEF5, RBCK1, RELL1, RFK, RGCC, RGS3, RIMBP3C, RNASE1, RPS19, SCD, SEC61B, SELP, SERPINH1,
SESN3, SHC1, SIL1, SLCO2B1, SNRK, SNRNP70, SNRPN, SOX4, SPCS1, SPECC1L-ADORA2A, SPNS2, SPTBN5, SSR4, ST3GAL5, STAT1, STAT2, STIM1, STOM, TACSTD2, TCIM, TCN2, TGFA, THSD1, TIPE3, TLL1,
TMED1, TMEM273, TMSB4X, TNFRSF10B, TNFRSF11A, TNFSF10, TP53I11, TRIB2, TRIM22, TSPAN11, TSPAN5, TSPAN9, TSPYL2, TXLNA, TXNIP, UBA7, UBE2H, UBE2L6, WDR77, WFS1, WSCD1, XAF1, ZBTB18, ZNF254, ZNF532

Down-regulated or lower (250):
NEGR1, DIAPH3, HIPK2, MTRNR2L10, MT-CYB, RP11-641D5.1, HTT, EIF2S2, UBE2V1, MSN, MRTFB, SUSD1, NAV1, EIF5B, MAP1B, BPNT2, DCK, MT-CO1, MTDH, SLC39A6, HEG1, CXCL8, MT-ND4, TPX2, BTBD7,
MAP1LC3B, S100A11, RPL22L1, YWHAH, CNTNAP3B, HMGA2, DMAC2, FAM120A, BNIP3L, IGF2BP2, ANKRD1, SEMA3D, RAC1, MT2A, RNF150, CSNK2A2, REEP5, ERO1A, RP11-113I24.1, SH3BP4, AC010970.2, BMPR2, ESM1, TMED7, MTRNR2L3,
SLC25A23, NOTCH2NLA, MT-ND6, POLR2A, PLOD2, DCBLD2, DNMT1, MT-CO3, MTRNR2L12, CDC42EP3, ZNF185, PERP, HDGF, ADGRL4, TRIM72, NDUFAF2, CLNS1A, CDCA7L, MMRN1, RHOB, MKI67, PABPC4, ITGAV, AC023283.1, TUBA1C,
PRRC2C, DAZAP2, MT-ND3, SH3BGRL3, KRT7, ITGA2, AKAP12, RTN4, ANGPT2, HMGA1, TPM4, LTBP1, BROX, UHMK1, APPL1, GJA1, EIF4EBP2, ATXN2, KIF23, CEBPZOS, IGF2, TJP1, CCNG1, DAP, PALMD,
CCN2, TRPS1, TPP1, FRG1CP, NDFIP1, HSPA5, ANP32B, CLIP3, RBMS1, NFE2L3, TIMP2, R3HDM2, CUL4B, ABCA6, DIAPH2, KIAA1549L, ZFHX4, RAI14, NTN4, TULP3, SPOPL, RBM7, ECPAS, TXNRD1, RESF1,
RALGPS2, P4HA3, EEA1, NRP1, CS, HNRNPA3, ARL6IP1, MMGT1, RAPH1, MTND2P28, PRKCA, PLP2, SKI, RABGAP1L, PDGFA, RIPOR1, KIT, KLF6, SHTN1, IL33R, CMIP, MT-ATP8, MT-CO2, UBALD2, OSBPL8,
CD55, OR2C3, ASNSD1, CITED2, SMAD3, CAP1, MT-ND2, HHIP, RP11-717K11.2, IQGAP1, FAM111B, SLC25A48, AHNAK2, AAK1, NLGN1, SGMS2, MOB2, BMAL2, SLC7A2, MT-ATP6, CWC22, STRAP, ACAT1, DAG1, MTRNR2L7,
RNASEH2B, TAF15, CXCR4, PLBD2, GAB1, CARD11, ABI3BP, RAB3B, MT-ND5, TIMM10B, FN1, FXYD5, MTATP6P1, NUDT3, NBPF14, TXN, RAB7A, CCN1, EFR3B, PABPC1, ETV5, RBMS3, BRD4, AL358113.1, ITGB3,
NAV2, RPL36AL, SOX7, ZSWIM6, GALNT15, CSGALNACT2, LPGAT1, DYNLT3, DHX29, PGM2L1, MYO5A, MAP7D3, CPNE3, CD44, SRPK1, CSTB, MYO6, SACS, SDC3, CENPE, PODXL, CCNK, NID2, MT-ND4L, EPB41L3,
PTX3, RAPGEF2, ZC3H13, PPM1N, MT-ND1, FOSL1, ITGBL1, MAP4, MYO1D, NFIC, MBNL1, MTRNR2L11, MYADM, ARHGAP24, NEXN, CHMP4B, SPRED3, SCUBE1, TENM3, PCNX2, MTRNR2L6, CCDC68, PRKAR2A, CCND1, SPOCK1
